CRCGN009_HEPG2_24H:H07
Homo sapiens, Harmonizome dataset Carcinogenome Chemical Perturbation Carcinogenicity Signatures

diphenhydramine 40.2 um perturbation at 24 h in HEPG2 (Carcinogenome)

Set type: small molecule perturbation
Association: gene-small molecule perturbation associations by differential expression of gene following small molecule perturbation
Measurement: gene expression by L1000 assay

Increased expression (42):
HERC6, AMDHD2, MAP7, PPARG, RPP38, MAMLD1, EPHB2, DYNLT3, ST3GAL5, P4HTM, LCN2, ADRB2, ICAM1, CYCS, CORO1A, PACSIN3, PHKA1, IDE, SCRN1, HLA-DRA, NOL3, NR1H2, TSPAN6, RRS1, IFI44L,
KIF20A, GPER1, ABHD6, IFI44, CNPY3, NUDT9, OAS3, CD40, GALE, ZFP36, NUP133, CARMIL1, CDC45, NPY4R2, SUCO, NFATC4, ADAMTS3

Decreased expression (30):
- MAPK13 (mitogen-activated protein kinase 13)
- ITFG1 (integrin alpha FG-GAP repeat containing 1)
- CHMP4B (charged multivesicular body protein 4B)
- FASTKD5 (FASTK mitochondrial RNA regulator 5)
- ZMIZ1 (zinc finger MIZ-type containing 1)
- CDC25B (cell division cycle 25B)
- CCNB2 (cyclin B2)
- NGRN (neugrin, neurite outgrowth associated)
- CDC20 (cell division cycle 20)
- SLC7A5 (solute carrier family 7 member 5)
- LOC124907782 (dual specificity protein phosphatase 22)
- IARS2 (isoleucyl-tRNA synthetase 2, mitochondrial)
- FHL2 (four and a half LIM domains 2)
- CDKN1B (cyclin dependent kinase inhibitor 1B)
- LSM5 (LSM5 homolog, U6 small nuclear RNA and mRNA degradation associated)
- HERPUD1 (homocysteine inducible ER protein with ubiquitin like domain 1)
- GOLT1B (golgi transport 1B)
- ZNF586 (zinc finger protein 586)
- DCK (deoxycytidine kinase)
- CHIC2 (cysteine rich hydrophobic domain 2)
- LDHD (lactate dehydrogenase D)
- SLC35F2 (solute carrier family 35 member F2)
- ADI1 (acireductone dioxygenase 1)
- TOMM70 (translocase of outer mitochondrial membrane 70)
- PLEKHJ1 (pleckstrin homology domain containing J1)
- UBE3C (ubiquitin protein ligase E3C)
- DNMT1 (DNA methyltransferase 1)
- DHRS7 (dehydrogenase/reductase 7)
- CD58 (CD58 molecule)
- YME1L1 (YME1 like 1 ATPase)
